Organism: Homo sapiens
Source: Harmonizome dataset LINCS L1000 CMAP Chemical Perturbation Consensus Signatures
Set type: small molecule perturbation
Association: gene-small molecule associations by differential expression of gene following small molecule perturbation
Measurement: gene expression by L1000 assay

Increased expression (1):
- SSBP2 (single stranded DNA binding protein 2)

Set: hydrochlorothiazide
